# CPC014 HT29 6H-BRD-A11702965-10.0

Organism: Homo sapiens
Source: Enrichr library LINCS L1000 Chem Pert
Set type: genes differentially expressed after treatment with a drug or compound
Resource: https://clue.io/

Up-regulated or higher (32):
- ADCY2 (adenylate cyclase 2)
- AKAP13 (A-kinase anchoring protein 13)
- ARHGAP19 (Rho GTPase activating protein 19)
- BBLN (bublin coiled coil protein)
- BBS4 (Bardet-Biedl syndrome 4)
- C2orf72 (chromosome 2 open reading frame 72)
- CDK10 (cyclin dependent kinase 10)
- CNDP2 (carnosine dipeptidase 2)
- DICER1 (dicer 1, ribonuclease III)
- DPT (dermatopontin)
- EID1 (EP300 interacting inhibitor of differentiation 1)
- GNAO1 (G protein subunit alpha o1)
- HAB1
- IGF2R (insulin like growth factor 2 receptor)
- IGFALS (insulin like growth factor binding protein acid labile subunit)
- KCND2 (potassium voltage-gated channel subfamily D member 2)
- KRT84 (keratin 84)
- MAPRE3 (microtubule associated protein RP/EB family member 3)
- MEIS3P1 (Meis homeobox 3 pseudogene 1)
- MTMR7 (myotubularin related protein 7)
- NBR1 (NBR1 autophagy cargo receptor)
- NR0B1 (nuclear receptor subfamily 0 group B member 1)
- NR0B2 (nuclear receptor subfamily 0 group B member 2)
- NR3C1 (nuclear receptor subfamily 3 group C member 1)
- NR3C2 (nuclear receptor subfamily 3 group C member 2)
- PLSCR1 (phospholipid scramblase 1)
- PPP2R5A (protein phosphatase 2 regulatory subunit B'alpha)
- PRDM4 (PR/SET domain 4)
- PTMA (prothymosin alpha)
- RRP1B (ribosomal RNA processing 1B)
- TJP1 (tight junction protein 1)
- WBP1L (WW domain binding protein 1 like)

Down-regulated or lower (51):
- ABCA5 (ATP binding cassette subfamily A member 5)
- ABCG1 (ATP binding cassette subfamily G member 1)
- ACTN2 (actinin alpha 2)
- ADAM22 (ADAM metallopeptidase domain 22)
- ADSL (adenylosuccinate lyase)
- ALOX5AP (arachidonate 5-lipoxygenase activating protein)
- AMDHD2 (amidohydrolase domain containing 2)
- ANGPTL2 (angiopoietin like 2)
- ARHGAP32 (Rho GTPase activating protein 32)
- ARPC2 (actin related protein 2/3 complex subunit 2)
- ATN1 (atrophin 1)
- BMP3 (bone morphogenetic protein 3)
- C1QBP (complement C1q binding protein)
- CCDC40 (coiled-coil domain 40 molecular ruler complex subunit)
- CCNB1 (cyclin B1)
- COL4A6 (collagen type IV alpha 6 chain)
- CTF1 (cardiotrophin 1)
- CTSE (cathepsin E)
- CYLD (CYLD lysine 63 deubiquitinase)
- DAXX (death domain associated protein)
- DENR (density regulated re-initiation and release factor)
- DSG2 (desmoglein 2)
- EED (embryonic ectoderm development)
- FAM149B1 (family with sequence similarity 149 member B1)
- FFAR3 (free fatty acid receptor 3)
- GFPT1 (glutamine--fructose-6-phosphate transaminase 1)
- JADE2 (jade family PHD finger 2)
- JMJD6 (jumonji domain containing 6, arginine demethylase and lysine hydroxylase)
- KLHL21 (kelch like family member 21)
- LHX1 (LIM homeobox 1)
- METRN (meteorin, glial cell differentiation regulator)
- NNT (nicotinamide nucleotide transhydrogenase)
- NPRL2 (NPR2 like, GATOR1 complex subunit)
- NPRL3 (NPR3 like, GATOR1 complex subunit)
- PSMD2 (proteasome 26S subunit ubiquitin receptor, non-ATPase 2)
- SGCB (sarcoglycan beta)
- SH3BP5 (SH3 domain binding protein 5)
- SKIC2 (SKI2 subunit of superkiller complex)
- SMNDC1 (survival motor neuron domain containing 1)
- SOX11 (SRY-box transcription factor 11)
- STAT5B (signal transducer and activator of transcription 5B)
- TCERG1 (transcription elongation regulator 1)
- TMCO1 (transmembrane and coiled-coil domains 1)
- UBE3C (ubiquitin protein ligase E3C)
- ZNF783 (zinc finger protein 783)
- ZNF79 (zinc finger protein 79)
- ZNHIT2 (zinc finger HIT-type containing 2)
- ZNHIT3 (zinc finger HIT-type containing 3)
- ZNHIT6 (zinc finger HIT-type containing 6)
- ZSWIM1 (zinc finger SWIM-type containing 1)
- ZYX (zyxin)
